Organism: Homo sapiens
Source: CM4AI KOLF21J CRISPRi Gene Perturbation Atlas, Harmonizome

Up-regulated genes (194):
GP1BA, SGCG, SPATS1, SEMA3E, NPIPA1, MUC20, FBXL22, CCL25, CD79A, SAMD11, HBM, CLEC4G, C11orf87, GPX5, GNAT3, SPIC, DAO, NKX6-1, PTH1R, PSORS1C1, CD19, LYL1, CFAP99, LGALS2, SCNN1B,
ELF3, KANK2, CLEC14A, DOC2A, SLC5A7, RNF17, GPAT2, TNRC6B, FOLR1, ARHGEF5, KCNS1, EARS2, ZNF17, MS4A4E, F9, TSPAN32, HNF1A, CCR6, RPUSD2, TAS2R60, TMEM132D, ARL5C, AOC2, SPEGNB, TP53INP2,
ALOX15B, CFAP107, IARS2, UPK3BL2, CHRFAM7A, EIF2AK3, CHTF8, SLC26A4, SULT1A4, TIE1, SLC35D3, SIGLEC11, PLPP7, FMR1NB, SLC12A5, SBSN, UBE2R2, TADA2A, TRPV3, CA12, DEFB107B, CHRNB3, BCL2L15, GP1BB, SLC39A5,
M6PR, FAM90A24, GPRC5A, LRCOL1, KIF4B, IRX1, MYO1G, EBF3, TG, MAP3K13, KHDC1L, HIC1, CD8A, GMNC, CCN3, STAB1, DOK2, CCL24, VTI1A, LRRK2, EDN3, PTGDR2, KCNIP3, MUC5B, C10orf53,
TBC1D25, NAA11, FGF17, SAMD5, HAUS6, DDX53, CNOT12, ANK2, SETD1B, C8orf48, REP15, ATP5MGL, SAMD9, TAF7L, TMPRSS7, TM4SF1, CCDC127, CPSF4L, CRYBB3, MR1, STUB1, CBLN3, PTK6, NR2C1, FAM237A,
LTF, ASB10, OPN1SW, ALB, CSRP3, SPI1, HMGXB3, COL11A2, NNMT, GPR88, NANOS2, ADGRG7, SPDEF, ARL13A, TTC9B, SLC2A2, CDH8, BDKRB1, UBASH3A, NLRP14, LAMB4, ACKR2, TLE6, PPEF2, LTK,
ENAM, ADH1A, OTP, GATA1, IL12RB1, C1orf105, IL22RA1, PRSS41, SETSIP, CIITA, ARRDC5, TUBA4B, UTS2, NPIPA9, PRICKLE4, PSTPIP1, CHRNA1, LBX2, GABRD, ODAPH, ABTB2, CYP1A1, GABRP, ZG16, LOC124901449,
GABRA6, NLRP3, SPINK9, ZNF449, SAXO4, ANKRD63, WDR64, TMEM276-ZFTRAF1, NRXN3, TRPC5OS, CDHR5, F7, MTUS2, LST1, IL33, DAW1, PTGS1, KLHL1, ADGRA1

Silenced gene: LYSET
